Organism: Homo sapiens
Source: BioGRID ORCS
Library: CRISPRn targeted library of gene enriched in cSCC tumor subpopulations (Khavari, 2020) (CRISPRn, knockout, Cas9)
Format: Pool, positive and negative selection
Genes scored: 327
Analysis: STARS
Hit criterion: Score.3 (FDR) < 0.05
Study: Ji AL (2020), PMID 32579974

Hits (52):
- DUT (deoxyuridine triphosphatase): STARS Score 11.9
- PKM (pyruvate kinase M1/2): STARS Score 7.17
- FEN1 (flap structure-specific endonuclease 1): STARS Score 7
- TYMS (thymidylate synthetase): STARS Score 6.97
- SMC4 (structural maintenance of chromosomes 4): STARS Score 6.93
- DNMT1 (DNA methyltransferase 1): STARS Score 6.82
- RACK1 (receptor for activated C kinase 1): STARS Score 6.59
- PFN1 (profilin 1): STARS Score 6.44
- ACTB (actin beta): STARS Score 6.27
- ARPC2 (actin related protein 2/3 complex subunit 2): STARS Score 6.23
- MYC (MYC proto-oncogene, bHLH transcription factor): STARS Score 5.69
- CFL1 (cofilin 1): STARS Score 5.53
- GINS2 (GINS complex subunit 2): STARS Score 5.27
- EGFR (epidermal growth factor receptor): STARS Score 5.16
- SLC2A1 (solute carrier family 2 member 1): STARS Score 5.11
- BRCA1 (BRCA1 DNA repair associated): STARS Score 5.09
- RPS19 (ribosomal protein S19): STARS Score 4.97
- UBE2C (ubiquitin conjugating enzyme E2 C): STARS Score 4.86
- MCM5 (minichromosome maintenance complex component 5): STARS Score 4.69
- TP63 (tumor protein p63): STARS Score 4.57
- TUBB (tubulin beta class I): STARS Score 4.52
- PABPC1 (poly(A) binding protein cytoplasmic 1): STARS Score 4.48
- BTF3 (basic transcription factor 3): STARS Score 4.39
- FOSL1 (FOS like 1, AP-1 transcription factor subunit): STARS Score 4.33
- MCM3 (minichromosome maintenance complex component 3): STARS Score 4.26
- CCNB1 (cyclin B1): STARS Score 4.17
- TUBA1B (tubulin alpha 1b): STARS Score 3.85
- PTMA (prothymosin alpha): STARS Score 3.82
- UBE2S (ubiquitin conjugating enzyme E2 S): STARS Score 3.79
- KLF16 (KLF transcription factor 16): STARS Score 3.78
- YBX1 (Y-box binding protein 1): STARS Score 3.73
- YY1 (YY1 transcription factor): STARS Score 3.71
- TUBA1C (tubulin alpha 1c): STARS Score 3.59
- NMU (neuromedin U): STARS Score 3.53
- FERMT1 (FERM domain containing kindlin 1): STARS Score 3.49
- ELF2 (E74 like ETS transcription factor 2): STARS Score 3.46
- MCM7 (minichromosome maintenance complex component 7): STARS Score 3.43
- TUBB4B (tubulin beta 4B class IVb): STARS Score 3.38
- GLTP (glycolipid transfer protein): STARS Score 3.33
- VSNL1 (visinin like 1): STARS Score 3.31
- DNAJC9 (DnaJ heat shock protein family (Hsp40) member C9): STARS Score 3.31
- JUNB (JunB proto-oncogene, AP-1 transcription factor subunit): STARS Score 3.28
- HSP90B1 (heat shock protein 90 beta family member 1): STARS Score 3.26
- MYBL2 (MYB proto-oncogene like 2): STARS Score 3.25
- IGFBP7 (insulin like growth factor binding protein 7): STARS Score 3.24
- CLSPN (claspin): STARS Score 3.19
- MPZL2 (myelin protein zero like 2): STARS Score 3.19
- PTTG1 (PTTG1 regulator of sister chromatid separation, securin): STARS Score 3.16
- PCNA (proliferating cell nuclear antigen): STARS Score 3.1
- SERPINB3 (serpin family B member 3): STARS Score 3.02
- RELA (RELA proto-oncogene, NF-kB subunit): STARS Score 2.99
- KRT14 (keratin 14): STARS Score 2.97

Screen: Cell-essential genes and growth restrictive genes in CAL-27
Cells: CAL-27 (Tongue Cancer Cell Line)
Setup: Timecourse, 3 Weeks
Phenotype: cell proliferation
